# CPC012 NPC 24H-BRD-K01614657-10.0

Organism: Homo sapiens
Source: Enrichr library LINCS L1000 Chem Pert
Set type: genes differentially expressed after treatment with a drug or compound
Resource: https://clue.io/

Up-regulated or higher (124):
ADAM10, ADD3, ADH5, ADK, ANKRD12, AOX1, AP2S1, ASGR1, ASRGL1, BTBD2, BTF3P11, C5, CA14, CBLL1, CCL25, CD40, CD81, CDADC1, CDHR1, CEP97, COL4A6, COL8A2, CPA4, CPED1, CPNE6,
CREB1, CROCC, CTF1, CTTN, CYP2J2, CYP2W1, DCAF10, DICER1, DNAH9, DTL, DYNC2LI1, EDA2R, EIF4EBP1, EPOR, ERC2, ERLIN1, FAM50A, FGA, GAR1, GRID2, HCG4B, HSD17B11, HUNK, IL22RA1, IL6ST,
JPT2, MAIP1, MLNR, MPZL1, MVB12B, NPEPL1, NQO2, NR0B2, OXA1L, PCDH7, PKLR, PLOD2, PLP1, PLS3, PLSCR2, PLSCR4, PLXDC1, PLXNA1, PLXNB1, PMAIP1, PODXL, POLR2J, POLR3F, POP5, PPARG,
PPP1R14B, PRX, PTK2B, RBM15B, RBMS1, REEP4, RFPL2, RFX1, RGS5, RIMS2, RNASEH2A, RPA1, RPL18, RPL31, RREB1, RRP8, SERPINB13, SERPINB3, SIKE1, SLC22A1, SLC27A3, SLC29A1, SLC30A10, SLC38A6, SLC38A7,
SLC3A2, SLC5A6, SMC1A, SMNDC1, SNAPC3, SNCA, SOD2, SOX11, SPINK2, SPN, SPPL2B, SQLE, SRC, SRGN, SRPK3, SSTR3, STK10, STXBP2, SYNGR3, THAP11, TIPARP, TRIM13, TUBB6, UBE2C

Down-regulated or lower (50):
ACAN ADAM3A ADSL ALOX5 ARHGAP35 ATF4 ATP2A3 ATP2B3 ATP6V0E1 ATP6V1D BCAT1 BCL6 BCLAF1 BIN3-IT1 CAPNS1 CAPRIN1 CD1B CDC42BPA CEP85 CLSTN1 COL10A1 COL16A1 CRB1 CTAG2 DLGAP1
DNAH3 DPT DTNA EED EFNA4 ELF4 FBXL12 FOLH1 GABRA6 GABRG2 GGCX GNAI3 GOLGB1 GYG2 HAVCR1 HES1 KIFBP LSR PIK3R4 PPIL2 PROM1 PUF60 TGFBR2 UTP14A WASHC5
